Organism: Homo sapiens
Source: Enrichr library RNAseq Automatic GEO Signatures Human
Set type: genes differentially expressed between conditions of a GEO RNA-seq study

Up-regulated or higher (250):
ABCB10, ABCF3, ABL1, ABTB2, AC010970.2, ACAN, ACD, ADAM33, ADAMTS4, AMMECR1L, AMZ1, ANAPC15, AP1S3, ARHGAP21, ARHGAP29, ARID1A, ARMC8, ARPC1A, ASB6, ATG101, ATP2B1, ATP6V0A2, B3GNT2, B4GALT4, BAG3,
BCR, BDNF, C4BPA, CAB39, CABLES2, CAMK2N1, CAMKK1, CARMIL2, CCL20, CCNH, CD151, CD9, CDC42EP2, CDKL5, CELSR2, CENPT, CH507-42P11.8, CHN1, CKB, CLCF1, CLDN1, CMIP, COL4A1, CPA4, CREM,
CRIP1, CSGALNACT1, CSRNP2, CTB-50E14.5, CTB-63M22.1, CTPS1, CYRIA, DENND3, DGKD, DIXDC1, DLX1, DLX2, DLX3, DNMBP, DZIP1L, EED, EGLN1, EIF1AD, EIF2AK3, EIF4A3, ENPEP, EPHA4, ERN1, EWSR1, FAM131A,
FAM167A, FARP2, FASTK, FEM1C, FERMT2, FGF18, FLRT3, FMNL1, GCC1, GDI1, GFPT2, GNA12, GNL2, GNPNAT1, GPAT3, GPR157, GPRC5A, GSTO2, GZF1, HABP4, HECTD2, HIVEP3, HNRNPH1, HOMER1, HSPA8,
IL17D, INPP5A, IPPK, ITPRIP, JARID2, KHDRBS3, KIF13B, KIFBP, KIRREL3, KIT, KLC2, KLF4, KLHL26, KRT16P6, LAMA5, LBH, LCLAT1, LDHA, LDHAP4, LDHAP7, LFNG, LTV1, LUZP2, LYPD6, MAD2L1BP,
MAP6D1, MARCHF4, MATCAP1, MEDAG, MGLL, MKX, MLLT11, MLXIP, MSLN, MSTO1, MTMR9, MUC13, MYL12B, MYLIP, MYPN, NANS, NAXD, NCS1, NFATC2, NHERF1, NMU, NPTX1, NRK, NT5DC3, OLR1,
OTUD3, PACSIN2, PDLIM4, PFKP, PGF, PGM2L1, PHF20, PIK3R3, PITPNA, PITPNM3, PKP2, PLAGL1, PLAT, PLEKHA1, PLEKHA7, PPME1, PPP1R14C, PPP2CB, PPTC7, PRR5L, PTK2, PTP4A1, PTPN1, PTPRJ, PVR,
PXYLP1, RANBP2, RAP1GAP2, RAPH1, RBM14, RBM8A, RGS20, RGS5, RHPN2, RIMKLB, RND3, RNF145, RP11-438L7.3, RTL10, SCN9A, SEC14L1, SELENOS, SELENOW, SELPLG, SEMA3B, SETD3, SGK1, SGTB, SIK1, SIRPA,
SIX2, SLC1A4, SLC22A4, SLC25A30, SLCO4A1, SMIM13, SMOX, SNRNP25, SPRING1, SRD5A1, SRGN, SS18L1, ST3GAL1, STAMBPL1, SYAP1, TACC2, TENT4A, TEX2, TFIP11, TFPI2, TGIF1, TIMM22, TM4SF4, TMEM120B, TMEM158,
TMEM41A, TMEM87A, TNFAIP3, TOP1, TPCN2, TRIM29, TRIM58, TRPC4, TSPYL2, TTC39B, UBASH3B, UBE2F, UBE2N, USP2, USPL1, WDR44, WNT2B, XIRP1, ZNF200, ZNF23, ZNF28, ZNF347, ZNF665, ZNF697, ZNF823

Down-regulated or lower (250):
ABCA1, ABRAXAS1, AC009961.2, ACAP2, ACSS3, ADD3, AFF1, AHDC1, ALG10B, ALPK1, ANKEF1, ANKRA2, APOL6, ARAP1, ARHGAP24, ARHGAP35, ARMCX1, ARMH3, ARSG, ASH1L, ATF7, ATF7IP, ATG2B, ATG4C, ATM,
ATXN7L1, ATXN7L3B, BAZ2B, BBX, BIVM, BIVM-ERCC5, BKGD, BPTF, C2orf68, C6orf120, CALCRL, CARD6, CARD8, CASD1, CASP8, CC2D2A, CCDC125, CCDC14, CCNG1, CCNG2, CDC42EP1, CEP162, CEP20, CFAP263, CHD2,
CHD4, CHD6, CHMP1B2P, CLCN6, CLIP3, CMBL, CNTLN, COQ8A, CPNE8, CREBRF, CRYBG1, CSF1, CTD-2370N5.3, CTDSP2, CYB5R5, CYP1B1, DCAF16, DDX17, DENND2B, DENND4A, DGLUCY, DIDO1, DNAL4, DUXAP9, DYM,
DYNC2H1, EDA2R, EEA1, EFCAB7, ETS1, EVI2A, FAM171B, FAM20A, FAXDC2, FBXO8, FDXR, FNIP1, FOXO4, FRG1HP, FUT8, GLI3, GOLGA1, GPC6, HBP1, HECA, HELZ, HMOX1, HOXA7, IFI16, IFT140,
IFT74, INVS, IRAK1BP1, IRAK4, IRF2, IRF2BPL, ITPKB, KAT6B, KDM6B, KIAA0586, KIRREL1, KIZ, KLHL24, KRIT1, LDAH, LDLR, LGALS8, LRRC27, LYST, MAP2K5, MAP4K4, MARF1, MBD5, MCC, MDM4,
MECOM, MED12, MED16, MED30, MIMS2, MLLT6, MMP14, N4BP2L2, NABP1, NCOA1, NCOA2, NFAT5, NFATC4, NHLRC3, ORAI3, PARP4, PCMTD2, PDGFRA, PGPEP1, PHF21A, PHIP, PHLDB3, PIGC, PLEKHF1, PNISR,
PPP4R3B, PRDM1, PRDM10, PREPL, PTPN4, RAB29, RAD50, RB1CC1, RBBP6, RBM33, RBMS3, RFXAP, RGL1, RHOBTB3, RNF213, RNF44, RP5-1028K7.3, RPL13AP5, RRM2B, SATB1, SCRN3, SDCCAG8, SH3YL1, SHPRH, SIX5,
SLC11A2, SLC1A3, SLC29A3, SLC43A1, SMAP2, SNED1, SNW1, SNX33, SOS1, SP1, SP100, SPART, SPDYE6, SPEF2, SPG11, SRGAP2, ST8SIA1, STAG2, STAT2, STON1, STX17, SYNGAP1, SYNRG, TAF1, TASOR,
TBC1D2B, TCP11L2, TMEM254, TMEM60, TMEM67, TNFRSF1A, TP53INP1, TRAF1, TRAFD1, TRAM1L1, TRIM38, TRIM56, TRIM69, TRMT10A, TRMT61B, TRPM7, TTBK2, TTC12, UAP1L1, UBE4B, UBR5, UNKL, USF3, USP30, VPS50,
VWA8, WASL, WDFY3, WDR48, WDSUB1, XRRA1, ZBTB20, ZBTB26, ZBTB44, ZC3H11A, ZFC3H1, ZHX1, ZHX2, ZKSCAN8, ZMAT1, ZMAT3, ZNF271P, ZNF280D, ZNF37A, ZNF37BP, ZNF512, ZNF516, ZNF605, ZNF638, ZNF781

Gene list: Integrated Motif Activity Factors GSE104537 6
Study: GSE104537
